# CPC006 OV7 6H-tg101348-11.1

Organism: Homo sapiens
Source: Enrichr library LINCS L1000 Chem Pert
Set type: genes differentially expressed after treatment with a drug or compound
Resource: https://clue.io/

Up-regulated or higher (92):
TANC2, ATP2B2, EP400, AP1S1, DDX27, DUSP1, NCR3, ERBIN, IRS1, PRX, HUS1, RAB3GAP2, CALD1, IGHM, FPGS, PPIG, NFIB, RPA1, C2CD2L, ENPP1, IDE, ADH5, ANXA2, MAP3K4, AP1S2,
CAPN10, CCT8, NPM1, HUNK, PSMD9, ATP9B, TALDO1, B9D1, APLNR, XPO7, AKAP8L, NTRK2, CDC14B, TRIM13, C5, EI24, KCNK1, HBS1L, RFX1, NPAS1, ATP5MJ, LILRA2, PKLR, NOTCH1, ZNF783,
URI1, NUP93, ZSWIM1, BTF3P11, HLA-DRA, ANXA2P2, PTPRC, RREB1, PPFIBP1, MRM1, CALU, NOX1, CASP1, WASHC3, HSPH1, ARHGAP35, APMAP, DNAJC6, RASA1, TAOK2, ZNHIT2, APOE, H2AX, DHTKD1, STK10,
CDC14A, IL13RA1, PRDX3, APRT, COPS7B, WFDC8, IL12A, TERF2IP, MTMR7, TLL2, CLEC16A, MAP2K2, TGM2, APPBP2, ATP6V0A1, SPP1, ZSCAN5A

Down-regulated or lower (100):
ALDH3B1, CHD8, FOXI1, TACC2, ECHDC2, ABCA6, ARMC9, BBIP1, NUS1P3, BMAL1, ATP6V1D, TCERG1, ABCF2, GATA3, FAM149B1, FXYD7, TSPAN4, CREB1, HOMER2, KPNA6, RUVBL1, RAB11FIP2, ARID4B, CBS, NALF1,
RAB11B, TLE6, CCDC144A, FAM153A, LINC01565, ATP5PD, MVB12B, AKAP9, APBB2, CD6, FGA, SMNDC1, PCLAF, GYS1, BCR, PLEKHH3, HLF, C11orf71, ZNF862, PRKAR1B, HLA-DMA, ESR1, ADA, CAMK2B, RAC2,
PRKAR1A, LARP1, CNOT7, ATP8A1, CCL5, MTERF3, AOX1, GGA1, JPT2, ARHGAP25, EGOT, CAPN10, CEP97, AURKA, IGFALS, CRB1, FEV, CASKIN2, JAG1, HFE, DMWD, C14orf93, B3GALT1, PTPN21, ADM,
CD63, AHSG, HTATSF1, FTSJ1, INF2, ING1, DEXI, SH3BP5, DEPDC1, CRX, ABCA5, AP2S1, ALX3, ZNF821, ARL3, RECK, ASIC2, POP4, ASB4, RFX5, JADE2, MAPKAPK2, CCL18, XBP1, ASPN
